Organism: Homo sapiens
Source: Enrichr library LINCS L1000 Chem Pert
Set type: genes differentially expressed after treatment with a drug or compound
Resource: https://clue.io/

Up-regulated or higher (29):
- TMEM230 (transmembrane protein 230)
- ASPH (aspartate beta-hydroxylase)
- JMJD7 (jumonji domain containing 7)
- BBIP1 (BBSome interacting protein 1)
- CPNE3 (copine 3)
- NAXD (NAD(P)HX dehydratase)
- ADH5 (alcohol dehydrogenase 5 (class III), chi polypeptide)
- BICD2 (BICD cargo adaptor 2)
- AMDHD2 (amidohydrolase domain containing 2)
- NPAT (nuclear protein, coactivator of histone transcription)
- ADAMTS8 (ADAM metallopeptidase with thrombospondin type 1 motif 8)
- CAD (carbamoyl-phosphate synthetase 2, aspartate transcarbamylase, and dihydroorotase)
- MFNG (MFNG O-fucosylpeptide 3-beta-N-acetylglucosaminyltransferase)
- ENDOU (endonuclease, poly(U) specific)
- IDH2 (isocitrate dehydrogenase (NADP(+)) 2)
- NR4A3 (nuclear receptor subfamily 4 group A member 3)
- PLXND1 (plexin D1)
- CMPK1 (cytidine/uridine monophosphate kinase 1)
- HS6ST1 (heparan sulfate 6-O-sulfotransferase 1)
- ITGB5 (integrin subunit beta 5)
- FASTKD1 (FASTK mitochondrial RNA regulator 1)
- FXYD7 (FXYD domain containing ion transport regulator 7)
- ENSA (endosulfine alpha)
- CREB1 (cAMP responsive element binding protein 1)
- KIAA0509
- CAPG (capping actin protein, gelsolin like)
- HLA-DRA (major histocompatibility complex, class II, DR alpha)
- IL16 (interleukin 16)
- ZNF10 (zinc finger protein 10)

Down-regulated or lower (8):
AHCYL2, ASGR1, CD3G, CHRNG, GAP43, KIF14, LSM14A, MAP2K6

Gene list: CPC005 MCF7 6H-mbcq-10.0
